Organism: Homo sapiens
Source: Harmonizome dataset LINCS L1000 CMAP CRISPR Knockout Consensus Signatures
Set type: gene perturbation
Association: gene-gene associations by differential expression of gene A following perturbation of gene B
Measurement: gene expression by L1000 assay

Increased expression (249):
CHAC1, RPS4Y1, MAP7, ADO, PCLAF, CCND1, SFRP4, PTK2B, TPD52L1, CYBA, GULP1, PHACTR2, G0S2, METRN, RHOBTB3, NID2, CDC42EP3, BTK, INHBA, AMOTL2, ALCAM, CYTH1, TYMS, TFPI2, SMAD7,
AK1, CKS2, BIN1, GOLGA8A, SIRPA, SLC38A1, MRPL12, CKM, CILP, CCN2, MSMB, XYLT1, KDM5D, BTF3P11, ARMCX1, MYRF, JMJD1C, PLK2, AKR1C2, ENC1, NOTCH2NLA, PDE4DIP, STC2, ACSL1, PHYH,
SCGB2A1, TNNT1, MID1IP1, NEFH, AKAP8, CALB1, FZD2, VCAN, TSPYL5, DSE, CEL, NNMT, DACT1, HBD, MICAL2, CLEC11A, ACAT1, NPY, LAMP5, SGK1, ZWINT, HNRNPA1, EHD3, IPO13, ASPA,
IRAG2, NACC2, MET, GAS1, GUSBP3, C6, CCR2, SH3BP4, SERPINE2, PTER, RC3H2, RABGGTB, MYL1, OGT, ECHDC3, IER5, SULF1, AKR1C3, SIX1, DPY19L1, PTGER2, FOLR1, SECISBP2L, SPATA20, RTN3,
DCN, RHOB, TNNC1, MGAT2, STK10, SLC38A2, EIF4G3, RECK, MAGED1, NAV3, PFKM, ANXA1, FIS1, UGCG, ACTA1, MAP3K5, FBN1, AKR1B1, BDNF, NOX4, STK38, LXN, CDH11, OSBPL1A, ADAM19,
TOB2, RND3, ZFPM2, MPO, FCER1A, TTN, KIF5B, SHMT2, CAMKK2, CPT1A, CITED2, CAV2, GALNT14, DPYSL2, KRT7, ADCY7, LPAR1, GOLGA8H, ATP8B1, NPIPB3, CHD9, MUC1, DOCK10, RNH1, ALDH2,
IRF4, FHOD3, KCNE4, LPXN, ATP8B4, CYP4B1, AP1S2, KRT19, ZNF264, CYP2A6, KIAA0930, HMGB3, TPSAB1, AKR1C1, GSTP1, PNN, PTPRE, SPOCK1, PDP1, ALDH3A1, COL4A3, SCG5, NNT, DUSP4, SMPX,
FGD6, KLHL41, IRS1, ZSCAN18, CRYAB, TMEM70, ADAM9, EIF1AY, COL11A1, ATXN10, PPFIA1, TGM2, ASPN, AGR2, SPINK2, BTBD3, GSTA1, NR2F2, RGS4, TNNC2, LMCD1, ZBTB1, LAT2, HGD, PELO,
SSH1, ATP13A3, MMP1, TOP2B, MAP2K1, ZNF22, TMPRSS4, TOB1, HSPA14, SMS, EGR2, DDX3Y, LEPR, ZNF12, MYL2, NR3C1, ALDH3B1, DYNLL1, KLK6, CHST12, MYB, ITGA4, MB, SEMA3B, TSPO,
TSPAN1, PFDN4, MED13, ZBTB38, LRP8, GADD45A, GNG11, PPP4R3A, COX8A, GTF2A2, SYNE1, MAGEH1, SLC25A4, TRIM22, CPA3, FSCN1, CDR2L, TNNI1, ATF1, PLAAT3, CDC20, HOXC6, ZNF544, ZNF652

Decreased expression (250):
FCGBP, AQP3, KRT5, PI3, TUBB2A, KRT14, HMGCS1, TIMM22, A2M, TFPI, SPARCL1, DSP, MT1X, S100A7, MAOA, XIC, MT1G, CXCL14, KRT1, OLFM4, FABP1, SELENOP, CXADR, TUBB2B, MT2A,
LGALS4, SPRR1B, CD163, TYRP1, CDH1, TMEM45A, ADAT1, PLAT, MT1H, EDN3, AKR1B10, S100A8, FGFR3, MT1F, NSG1, LRP4, VSIG4, CHN1, ATF3, SYBU, TAGLN2, PTPRZ1, DAXX, SLC12A2, SLC26A3,
NIBAN1, VWF, AQP1, TNFSF10, MT1HL1, ROBO1, TSC22D1, LYZ, CHIC2, RUBCNL, LMO3, DIRAS3, S100A9, CRYBG1, MMP9, DMBT1, XPO7, C1S, DSG1, COCH, HSP90AA1, CRABP1, F2RL1, ARHGAP32, PDLIM1,
GBP2, CEACAM7, PKP1, MAFB, GNAS, FABP5, SYNM, PCK1, TRIM29, ABCG2, ALDH3B2, AK4, AREG, ACTG2, IFITM1, HSPB1, GRB7, SPINK5, PLEKHA5, MTUS1, TIMM17B, PGAP3, KRT17, CLCA1, LORICRIN,
CLTB, S100A2, GPX2, GLUL, ZNF395, EPCAM, RPN2, MAB21L2, BCAT1, CES1, LYPD3, LPAR6, XBP1, COL15A1, TXNIP, CNOT4, STAP2, CX3CL1, IQGAP1, NES, PDCD4, PDHX, C1QA, PERP, DEPP1,
KRT6B, TOX, CHN2, SPRR1A, RAB25, GABRE, ADAMDEC1, DEFA5, REG3A, SFRP1, KRT6A, F3, TPD52, PABPC3, C1R, CLIC1, CALML3, KLF5, DHRS11, MXI1, FKBP5, ISG20, JUND, SAT1, MXRA5,
PDE3B, HLA-DQA1, LOXL2, KRT2, BHLHE41, ARG2, MGP, KRT16, MAOB, EMP2, NHS, AFP, CAMK2N1, IGFBP5, CIAO3, CD320, F13A1, ERGIC2, MEP1A, DIO2, SLC16A1, HILPDA, TMBIM1, MEN1, RNASET2,
CHP2, C1orf115, PPT1, PPP1R11, CD59, MT1E, SDC4, THBD, CEP68, KRT20, GPNMB, MT1M, LAD1, CSGALNACT1, YWHAZ, FBL, GIMAP5, S100A10, BCL11B, CD93, SPRED2, CALML5, CTSK, SELENOW, GUK1,
ST3GAL1, IL1RN, ATP1A1, CHRNA3, PHC1, FGFBP1, GLO1, COLEC12, OXTR, CHST7, MATN2, TREM1, KIFAP3, NLGN4X, ZNF750, TMEM140, TFAP2C, IGFBP2, TGFBR3, CHEK2, C1QB, JUP, NELFE, IGFBP1, SI,
NPRL2, PLIN2, MYH11, LRIG1, PRKAR2B, PLA2G2A, SERPING1, OS9, H1-2, ITGA6, NDRG1, RAB15, CCT5, BUD23, PDLIM4, TDP2, CTSC, SERPINB5, CDCA4, SLC6A8, CD14, ZFP36L2, COL6A2, NGRN, CYB5A

Gene set: PDE1A
phosphodiesterase 1A, calmodulin-dependent. Cyclic nucleotide phosphodiesterases (PDEs) play a role in signal transduction by regulating intracellular cyclic nucleotide concentrations through hydrolysis of cAMP and/or cGMP to their respective nucleoside 5-prime monophosphates. Members of the PDE1 family, such as PDE1A, are Ca(2+)/calmodulin (see CALM1; MIM 114180)-dependent PDEs (CaM-PDEs) that are activated by calmodulin in the presence of Ca(2+) (Michibata et al., 2001 [PubMed 11342109]; Fidock et al., 2002 [PubMed 11747989]).[supplied by OMIM, Oct 2009] (NCBI Entrez Gene Database, 5136)
Link: https://ncbi.nlm.nih.gov/gene/5136
